# PH-797804_KATO III

Organism: Homo sapiens
Source: Harmonizome dataset Tahoe Therapeutics Tahoe 100M Perturbation Atlas
Set type: drug perturbation
Association: gene-drug perturbation associations by differential expression of gene following drug perturbation
Measurement: gene expression by RNA-seq

PH-797804 perturbation in KATO III cell line (Tahoe Therapeutics)

Increased expression (100):
- FGFR2 (fibroblast growth factor receptor 2)
- TMSB10 (thymosin beta 10)
- FTL (ferritin light chain)
- B2M (beta-2-microglobulin)
- HSP90B1 (heat shock protein 90 beta family member 1)
- PTMA (prothymosin alpha)
- RPS3 (ribosomal protein S3)
- TPT1 (tumor protein, translationally-controlled 1)
- RPL23 (ribosomal protein L23)
- RPS19 (ribosomal protein S19)
- HSP90AA1 (heat shock protein 90 alpha family class A member 1)
- CEACAM5 (CEA cell adhesion molecule 5)
- TMC5 (transmembrane channel like 5)
- RPLP1 (ribosomal protein lateral stalk subunit P1)
- RPS6 (ribosomal protein S6)
- RPS25 (ribosomal protein S25)
- RPS8 (ribosomal protein S8)
- EIF1 (eukaryotic translation initiation factor 1)
- RPL35A (ribosomal protein L35a)
- HSPA5 (heat shock protein family A (Hsp70) member 5)
- RPS12 (ribosomal protein S12)
- PGK1 (phosphoglycerate kinase 1)
- IFI27 (interferon alpha inducible protein 27)
- S100P (S100 calcium binding protein P)
- CALR (calreticulin)
- RPL37A (ribosomal protein L37a)
- ARL6IP1 (ARL6 interacting reticulophagy regulator 1)
- RPS17 (ribosomal protein S17)
- MBNL2 (muscleblind like splicing regulator 2)
- S100A9 (S100 calcium binding protein A9)
- HSP90AB1 (heat shock protein 90 alpha family class B member 1)
- KRT18 (keratin 18)
- NDRG1 (N-myc downstream regulated 1)
- RPL19 (ribosomal protein L19)
- SEPTIN9 (septin 9)
- LMO7 (LIM domain 7)
- AGR2 (anterior gradient 2, protein disulphide isomerase family member)
- AREG (amphiregulin)
- IFI6 (interferon alpha inducible protein 6)
- RPL18 (ribosomal protein L18)
- HLA-A (major histocompatibility complex, class I, A)
- GDA (guanine deaminase)
- BAIAP2L1 (BAR/IMD domain containing adaptor protein 2 like 1)
- S100A6 (S100 calcium binding protein A6)
- AKAP9 (A-kinase anchoring protein 9)
- CEACAM6 (CEA cell adhesion molecule 6)
- RPS27A (ribosomal protein S27a)
- RPS21 (ribosomal protein S21)
- GAPDH (glyceraldehyde-3-phosphate dehydrogenase)
- MYOF (myoferlin)
- RPL26 (ribosomal protein L26)
- ENO1 (enolase 1)
- SPTBN1 (spectrin beta, non-erythrocytic 1)
- RPS24 (ribosomal protein S24)
- RPLP2 (ribosomal protein lateral stalk subunit P2)
- LMNA (lamin A/C)
- PKM (pyruvate kinase M1/2)
- RPL12 (ribosomal protein L12)
- RPS27 (ribosomal protein S27)
- LCN2 (lipocalin 2)
- ATF5 (activating transcription factor 5)
- SEC61G (SEC61 translocon subunit gamma)
- AKAP13 (A-kinase anchoring protein 13)
- DSPP (dentin sialophosphoprotein)
- RPS29 (ribosomal protein S29)
- MYH9 (myosin heavy chain 9)
- PPDPF (pancreatic progenitor cell differentiation and proliferation factor)
- RPS14 (ribosomal protein S14)
- CALM1 (calmodulin 1)
- RPL36 (ribosomal protein L36)
- RPS16 (ribosomal protein S16)
- RPL36A (ribosomal protein L36a)
- LIMA1 (LIM domain and actin binding 1)
- GFPT1 (glutamine--fructose-6-phosphate transaminase 1)
- NUPR1 (nuclear protein 1, transcriptional regulator)
- RPL7A (ribosomal protein L7a)
- CTNNA1 (catenin alpha 1)
- AGR3 (anterior gradient 3, protein disulphide isomerase family member)
- RPL31 (ribosomal protein L31)
- PDIA4 (protein disulfide isomerase family A member 4)
- TXNRD1 (thioredoxin reductase 1)
- RPL28 (ribosomal protein L28)
- ZKSCAN1 (zinc finger with KRAB and SCAN domains 1)
- GSTP1 (glutathione S-transferase pi 1)
- ASPH (aspartate beta-hydroxylase)
- MYL6 (myosin light chain 6)
- EEPD1 (endonuclease/exonuclease/phosphatase family domain containing 1)
- RPL9 (ribosomal protein L9)
- EPCAM (epithelial cell adhesion molecule)
- EZR (ezrin)
- LRRFIP1 (LRR binding FLII interacting protein 1)
- ANXA1 (annexin A1)
- MYADM (myeloid associated differentiation marker)
- COX4I1 (cytochrome c oxidase subunit 4I1)
- SLC38A1 (solute carrier family 38 member 1)
- CLDN4 (claudin 4)
- ATXN1 (ataxin 1)
- RPL7 (ribosomal protein L7)
- S100A11 (S100 calcium binding protein A11)
- HLA-B (major histocompatibility complex, class I, B)

Decreased expression (100):
NPSR1 RBM39 CCNL1 HSD17B12 LRPPRC RAB7A BIRC6 ZNF292 USPL1 PUM2 EWSR1 ARIH1 MAML2 GPATCH8 WDR43 TRA2B TRPS1 PPP3R1 PRPF3 EIF3H HMGCS1 GMDS RLF SLC6A14 NOP58
RUNX1 FOSL1 ANKHD1 RASAL2 PRPF8 LSG1 IARS1 NUP160 VMP1 WAC AQR ZFAND3 TCF12 HNRNPC NIPBL SETX EIF2A SCD CUL3 KDM6A NAA15 SETD5 CD55 ANXA2 RPTOR
FUS TNKS LARP4B SCAF8 PUM1 METTL16 RBM25 PSMD14 UBQLN1 ZZEF1 EIF4B NUP58 CSNK1A1 CXCL8 SENP5 PDIA3 MSMO1 TBL1XR1 AGFG1 TAF1D MKLN1 PRPF6 TFRC KAT6A KPNA4
PPP6R3 RBM33 RSRC2 UBE2D3 ZNF148 CNOT1 SFPQ DIDO1 ACACA SUPT6H PPP2R2A USP15 DHX9 FAF1 IRF1 FOXJ3 SLC2A1 KMT2E ZNF207 PSMD12 PSMD1 MED17 FAM133B DDX5 GTPBP4
